# BRD-K03063480_PF-477736_SKBR3_24_h_3.33_um

Organism: Homo sapiens
Source: Harmonizome dataset LINCS L1000 CMAP Signatures of Differentially Expressed Genes for Small Molecules
Set type: small molecule perturbation
Association: gene-small molecule associations by differential expression of gene following small molecule perturbation
Measurement: gene expression by L1000 assay

Increased expression (101):
1060P11.3, ANXA1, ANXA2, AQP9, AREG, AURKA, BEX1, BIRC3, C5AR1, CCL20, CD302, CDC20, CDKN1B, CEMIP, CEMIP2, CENPE, CHI3L1, CHI3L2, CKAP4, CTSL, CXCL8, CYP1B1, CYP51A1, CYTH1, DHCR7,
DSP, ELOVL2, EMP3, EREG, FCGR2C, FCN1, FDPS, FGA, FOS, GLRX, GREB1, H2AC6, H2BC12, H2BC12L, HMMR, HOPX, HTATIP2, ICAM1, IER3, IGL, IRS2, JUNB, KCNE4, KIF20A, LAMA3,
LDLR, LGALS3, LRRC59, LYN, ME1, MLLT11, MSLN, NAMPT, NFKBIA, NPTX2, ORM1, PCDH9, PDE4B, PDLIM4, PID1, PLK1, PON3, PTP4A1, PYGL, QPCT, RAMP1, RELB, RGS2, RRAS, S100P,
SAT1, SCGB2A1, SERPINF1, SGK1, SLC2A6, SOD2, SQLE, TBX3, TCEAL9, TCIM, TENT5A, TESC, TGFBI, TIMP1, TIPARP, TNFAIP2, TNFAIP3, TREM1, TSPAN8, TUBB2A, UBE2C, UBE2S, UCHL1, VEGFA, VTN,
YKT6

Decreased expression (52):
- ABCC5 (ATP binding cassette subfamily C member 5)
- AKR7A2 (aldo-keto reductase family 7 member A2)
- AUTS2 (activator of transcription and developmental regulator AUTS2)
- BHLHE41 (basic helix-loop-helix family member e41)
- C2CD5 (C2 calcium dependent domain containing 5)
- CD24 (CD24 molecule)
- CDK19 (cyclin dependent kinase 19)
- CRABP2 (cellular retinoic acid binding protein 2)
- CRYBG1 (crystallin beta-gamma domain containing 1)
- CXCL14 (C-X-C motif chemokine ligand 14)
- DNMT3B (DNA methyltransferase 3 beta)
- EFHD1 (EF-hand domain family member D1)
- ENO2 (enolase 2)
- FABP4 (fatty acid binding protein 4)
- FCER1A (Fc epsilon receptor Ia)
- FCMR (Fc mu receptor)
- GALNT12 (polypeptide N-acetylgalactosaminyltransferase 12)
- GNAI1 (G protein subunit alpha i1)
- GSTM3 (glutathione S-transferase mu 3)
- HADH (hydroxyacyl-CoA dehydrogenase)
- HLA-DQA1 (major histocompatibility complex, class II, DQ alpha 1)
- HOXC6 (homeobox C6)
- KAZN (kazrin, periplakin interacting protein)
- KRT19 (keratin 19)
- LAGE3 (L antigen family member 3)
- LOX (lysyl oxidase)
- LRIG1 (leucine rich repeats and immunoglobulin like domains 1)
- MME (membrane metalloendopeptidase)
- NEBL (nebulette)
- NHERF1 (NHERF family PDZ scaffold protein 1)
- NOTCH2 (notch receptor 2)
- NREP (neuronal regeneration related protein)
- PIK3R3 (phosphoinositide-3-kinase regulatory subunit 3)
- PLAAT3 (phospholipase A and acyltransferase 3)
- PMP22 (peripheral myelin protein 22)
- PPP1R1A (protein phosphatase 1 regulatory inhibitor subunit 1A)
- PRKACB (protein kinase cAMP-activated catalytic subunit beta)
- PRKCA (protein kinase C alpha)
- PRKCD (protein kinase C delta)
- RCAN1 (regulator of calcineurin 1)
- RGS1 (regulator of G protein signaling 1)
- SEMA6A (semaphorin 6A)
- SLC3A1 (solute carrier family 3 member 1)
- SLC6A8 (solute carrier family 6 member 8)
- SSBP2 (single stranded DNA binding protein 2)
- SYNE2 (spectrin repeat containing nuclear envelope protein 2)
- TRIL (TLR4 interactor with leucine rich repeats)
- TRIM2 (tripartite motif containing 2)
- TSC22D3 (TSC22 domain family member 3)
- UCP2 (uncoupling protein 2)
- VWF (von Willebrand factor)
- ZMIZ1 (zinc finger MIZ-type containing 1)
